Organism: Homo sapiens
Source: Enrichr library LINCS L1000 Chem Pert
Set type: genes differentially expressed after treatment with a drug or compound
Resource: https://clue.io/

Up-regulated or higher (86):
AASS, ABCA4, ABHD2, ACTG1, ADCY2, ADH5, AKAP13, AKR1B1, AMDHD2, AP2S1, APOE, ARHGEF3, ASMT, ASRGL1, ATP11A, ATP2B4, ATP6V0E1, BCLAF1, BIRC2, C1QA, C1QB, CA14, CA4, CACNG5, CARMIL1,
CCL25, CD44, CEP76, CLDN14, COPZ2, CRIM1, DCAF10, DDIT4, DFFB, DLGAP4, DNAH9, EDEM3, EDNRA, EPS8L1, FAM149B1, FAM153A, FBXL12, FLJ42627, FSCN1, GDI2, GHR, GPC1, GPR107, GTF2H3, HDAC6,
HEMK1, HLF, HNF4G, HNRNPAB, HOMER2, IVNS1ABP, JPT2, KIF5C, LAP3, MAIP1, MNAT1, NALF1, NFATC3, OR2B2, PAIP1, PAX4, PLXDC1, PPP1R14B, PTPRO, RBM15B, RHOV, SH3BP5, SLC22A1, SNCA, SORBS3,
ST6GAL1, STUM, STX1A, TAF4, TCERG1, TLCD3A, TRIM13, UBE2C, UBQLN2, UTP14A, ZNF862

Down-regulated or lower (28):
ACTR5, ADK, AJAP1, ARB2A, ASGR1, BLTP2, CASKIN2, CHL1, CNNM3, COPB2, DNAJC22, EEF1D, EGFR, ETF1, FLAD1, IL16, KAT7, LHCGR, LRIT1, MBNL1, OXCT1, PCLAF, PLCB3, RXYLT1, SKIC2,
STAT5B, TUBB6, USP14

Gene list: CPC008 HT29 6H-vu0418946-2-10.0
